Organism: Homo sapiens
Source: Enrichr library L1000 Kinase and GPCR Perturbations
Set type: genes differentially expressed after knockdown, knockout, mutation or overexpression of the named gene
Resource: https://clue.io/

Up-regulated or higher (300):
WIPF1, TUBB2B, UCK2, ST6GALNAC2, FOXD3, GNB5, FAAH, ZNF124, KLK14, PRKD1, ADAP1, ACOX3, XIAP, IDUA, UFSP2, ZSCAN2, PKD1P1, LRRC3, ZKSCAN1, ALDH3A2, PPARA, LILRA5, HHIPL2, CLN8, LGI1,
LSAMP, RPL7, PCDHGA8, ADAM12, DUSP26, GOT2, LIMA1, BTC, TRMT44, FHIT, GDNF, PSME2, UMPS, RGS10, LYN, STAU2, COPS2, TAF4, TTC9, NME5, PRKACB, HPF1, FLII, SHC3, UBQLN4,
FBXL5, FGF1, MUSK, C10orf88, MEX3D, ARHGAP26, PYGO1, CILK1, KANK3, ITPKB, CACNB2, BOLA1, POPDC3, MTUS2, PAK5, NKX2-5, AFAP1, LY6G6E, HGC6.3, FAM193A, CCR1, PEX26, ID2B, LIG3, LIPA,
NPEPPS, KRT34, ZNF426, MAP3K13, E2F5, SARDH, MRPS14, RUBCN, ACSL4, TFPT, FRS2, BMP10, MYCT1, LOC100127886, SLC9A3, FKBP4, RANBP17, STX18, FAM224A, SBSPON, ZFYVE26, PCDHB17P, CSDC2, ADGRV1, ASCL2,
PKP4, NR5A1, GPC1, HES2, MUM1, BLZF1, PLPBP, ZNF780B, KIAA1661, LBX1, NDUFS6, ARHGEF12, GLP2R, RNF44, SESN1, SH2D1A, SPATA1, LAMP1, HPS4, KLHL22, EPB41L5, GPR173, MED9, IZUMO4, ADARB2,
MAGEL2, GSN-AS1, HLA-DRB4, PAWR, CBLB, VTI1B, CDC7, GCK, APC2, PRICKLE3, HEATR6, COL8A1, LILRB1, ATP6V1D, IKBKE, LINC00260, CMKLR2, ASCL3, RERGL, IGLV6-57, COL14A1, SETDB1, MAEA, TSGA10, EIF5A2,
TECPR2, LRRC42, RPL37, ZSCAN16, FOXB1, OR3A2, TNNI1, GPR4, THYN1, NBEAL2, NDST1, DNASE2B, FZD5, CLNS1A, ADRA1A, CYP19A1, FSHB, RPS21, PPFIBP1, ATXN3, COPB2, CSRP2, HERC4, TSC22D4, TUBBP5,
HTR7P1, TTI2, TPM2, LAT2, ADAM15, TNFSF11, CD22, WDR25, MAPK4, PLPPR1, GLMN, RAD51, DAZL, UQCRC2, DMXL1, STX7, PTEN, TRAPPC2L, HABP4, TMEM144, GRIA3, SH3GL2, FSCN2, ZNF391, HUNK,
XRCC4, AGAP2, ATF6B, MAGI2, GABARAPL1, LINC00472, BEGAIN, MAP3K6, INPPL1, ASPM, TBC1D22B, HTR1F, C2orf42, DCTN6, ACTB, ZNF234, AP4S1, IRGC, RARS2, H4C7, NOS1AP, EPHA1, FBLN2, ATG10, VAV1,
NXF3, PDGFRA, PLCE1, PUDP, MEF2A, CALD1, IGH, GIPR, TSC1, YIPF6, ASIP, PLPPR2, S1PR1, ZMIZ1, TNNI3K, RAPSN, QTRT1, NEUROD4, POGZ, VENTX, KIAA0087, HSPB1, ANKS1B, FRY, PRPS1,
DDX4, CPLX2, RBCK1, SS18L1, CSPP1, MYOZ2, HEPH, TRPC4, NBR2, TOP3A, NPPB, DAAM1, GABRA5, TCIRG1, TGFB3, SLC34A2, MEAK7, CCDC181, EPYC, PRDM5, UBAP2L, POT1, MPDZ, PTENP1, ATP1B4,
NR2F6, ANAPC2, CSN1S1, PARD6B, SPIDR, LRFN3, ABCA11P, GREB1, LAMC3, PSEN1, FAM13C, ACSBG1, OTUD7B, ST3GAL4, GID4, CTBP2, CLN6, COPS3, ZNF140, NXN, CBY1, ATXN7L1, SPRYD7, DUSP14, ESRP2

Down-regulated or lower (300):
SMARCC1, ZNF8, RPL41, TBC1D30, ZNF280B, TNFRSF8, STUB1, GPATCH3, B4GALT6, MCM3AP, CUL4B, ATF5, TUBGCP2, CD44, LSM12, XKR8, SPTLC3, COL11A2, COL13A1, TCP11, P4HA1, KCNA4, RSU1, ST8SIA5, IDI2-AS1,
BCORL1, TEDC2, MAGED2, RPS10, CCNP, WDR13, EGF, PDE6G, ORC2, GOLM1, PRRC2A, RGS14, EIF1, ABL1, RSRC2, STK25, ZNF324, TBCA, RHBDL1, UTF1, TRIM33, PSMD14, HFE, CFAP70, DCAF1,
GZMA, PHLDA1, H4C2, EPHX2, LOC100129250, FLJ20712, CASR, SCRG1, ANKMY2, CCSER2, GPR171, IBTK, SDC1, PRKRA, RPL39, ZBTB39, SP1, STX1A, PATZ1, DUS2, UQCC1, RESF1, IDS, RRM2, BNIP1,
PTCD2, RHOC, GTPBP3, KCNK7, KIF21B, LPCAT3, SMOX, SMG6, ANXA2, E2F1, ZZEF1, AGXT, RPLP1, CCNO, SDF2, TBC1D10B, PRKAB2, RASSF1, SBF1, FGF13, BLTP1, COIL, HNF4G, PAGR1, NFATC2IP,
ZNF460, GAMT, RPGRIP1, LINC00474, NOL7, PART1, OR12D2, USP19, PIGT, MGAT4A, ARAF, C22orf31, GABRG3, MRPS34, ZNF484, TNFSF8, SH3BP1, SLC27A5, AGBL2, E2F6, MTNR1B, CASP5, CBL, FBXO3, PDPR,
KRTAP5-9, VIL1, FMO5, SF3B3, CACNA1A, IK, KRT75, PVRIG, CA12, MYG1, LYZL6, C2CD5, FBXL2, LIME1, SGK2, PZP, CLEC4M, SNX29, NFE2L3, CEP250, USP11, MASP2, EIF4G2, SNX6, TMEM212,
ST8SIA4, AP1S2, CDK6, GRIK1, DEXI, MAPK13, GPN2, LINC00574, NDUFA1, PLEKHM2, FRS3, EXTL3, ACACA, POLDIP2, PPP6R3, MIA2, LOC730227, SGCB, PRPF18, MYH15, RNF113A, GTF3C3, PCDHGA3, ALK, TBC1D2B,
PITPNA, RAB8B, SREK1, RPL32, ITK, PCBP3, TBR1, CYLD, MBNL3, KLHL21, CHRD, RPLP0, KIR3DX1, PRRC2C, HDAC3, CHCHD3, PKIA, ACADSB, GJA8, LRRC36, HNF1A, RYK, MORC3, LNPEP, SLC24A1,
NCOA6, RTN1, SHOX, SSRP1, MYO7A, TFDP3, DESI2, GUCY2C, SLC6A4, ATG13, SFT2D2, BTG3, UXT, AURKC, PPIEL, BATF, SKP1, ASTN1, RECQL4, SAP30, CD3G, TGFB1I1, SMAD4, FRK, SMARCA2,
RPS4X, CAPN2, H4C5, CD63, GIGYF2, HSPBP1, LRRTM2, SART3, CDK5R2, SLC1A1, SF3B2, HTR1D, LSM4, CNTNAP1, SNRNP40, CARD10, GRM6, NUP153, PGS1, INPP5B, CMC4, SLC5A4, FOXN2, AMPD2, OR7E24,
MAMLD1, AKR1A1, ATAD2B, CSF2, EXT2, UBN1, RPL23A, RFPL3, FUS, SORBS2, ABI2, FHOD1, NOX1, MECP2, LRRC20, GZMK, GABPB1, RFC2, PRELID3A, NR1I3, CROCC, IFT56, PDIA4, ATP8B2, RGP1,
STARD13, STX2, CT55, TEX13B, FIBP, CLPTM1, PHF10, LRRC8E, TPH1, ABCD4, CYP2B6, PWP1, TUBA3C, YKT6, GORASP2, RPS23, VEZF1, TRPV4, DENND3, IL11, LOC100507009, SLC15A1, MLLT10, MRPS18B, H3-3B

Gene set: DAPK1 knockdown 96h HCC515
